# AZD2858_NCI-H2030

Organism: Homo sapiens
Source: Harmonizome dataset Tahoe Therapeutics Tahoe 100M Perturbation Atlas
Set type: drug perturbation
Association: gene-drug perturbation associations by differential expression of gene following drug perturbation
Measurement: gene expression by RNA-seq

AZD2858 perturbation in NCI-H2030 cell line (Tahoe Therapeutics)

Increased expression (100):
HSP90AB1, RPL3, EEF2, TPM3, RPL23, RPS4Y1, PLEC, FTL, RPS12, HNRNPA2B1, HSPA8, EIF1, PPP1R15A, HNRNPA1, HNRNPH1, NPM1, HSP90AA1, APLP2, PCBP2, EEF1G, RPL11, LOC112694756, RPL7, CCDC200, HIVEP2,
RPS27, HNRNPU, TPI1, B2M, HNRNPH3, ARIH1, RPS17, FXR1, EEF1A1, ERRFI1, MYH9, HYOU1, MT2A, ZFAND3, RPL13A, RPL17-C18orf32, SNRNP200, RPS20, RPS19, SOD2, RPS18, EIF4G1, SPTBN1, DNAJC5, EIF3A,
FUBP1, AP2M1, RPL37A, TRA2A, DNAJA1, HSPA1A, RPL12, KTN1, ARHGDIA, NFE2L1, RPL10A, UBB, DDIT4, RRM2, YBX1, ABTB2, CTNNB1, RPL36, BRD2, INTS6, WAC, HSPD1, RSRC2, ZSWIM6, EIF5,
FLNA, EGLN1, HSPA1B, PRKAR1A, HNRNPM, RNF145, CUL3, RPS7, RPL31, MBTPS1, UBR5, TIMP1, PUM1, RPL18, CABIN1, EIF3I, EIF4A2, RPS4X, RCC1, CHD1, SUPT6H, SERINC1, HNRNPUL2, AHSA1, HNRNPA3

Decreased expression (100):
GAPDH, ROBO2, IGF2, ACTG1, PDE4D, THSD4, TMSB10, TM4SF1, GRAMD1B, VIM, PITPNC1, ERO1A, BASP1, CMIP, DOCK4, IGFBP3, STC1, EGR1, FTH1, IGFBP4, BICC1, PYGL, IER3, PTMA, CXCL8,
PABPC1, OSMR, SLC38A2, TFPI2, ZBTB20, TXNRD1, SERPINE2, MTHFD1L, NEGR1, DST, SIPA1L1, MAML3, SHANK2, CYP1B1, TPM4, POTEF, FLNB, UTRN, DOCK5, P4HB, AK1, PFN1, TFPI, FNDC3B, TPT1,
EFNA5, VPS13B, S100A6, SVIL, RAD51B, EGFR, SRGN, HMGA1, AP2B1, SRGAP1, BABAM2, TTC28, PHLDB2, CSGALNACT1, ARHGAP26, NRG1, ZMYND8, CFDP1, ASAP1, RERE, GLIS3, ASPH, NQO1, HDAC9, IMMP2L,
AKAP12, S100A10, FMNL2, ZFHX3, KCNMA1, EHBP1, UBASH3B, SEMA3A, EXT1, NAV3, MAP3K20, LPP, SUPT3H, SAMD4A, ARHGEF28, ITGA2, TBC1D8, KPNB1, MYL12B, ASH1L, MYL12A, HLA-B, NEBL, MAP1B, SLC35F3
